CPC017 SKB 24H-bw-b 70c-10.0
Homo sapiens, Enrichr library LINCS L1000 Chem Pert

Set type: genes differentially expressed after treatment with a drug or compound
Resource: https://clue.io/

Up-regulated or higher (60):
ADCK2 ARHGAP33 BEX4 PPID TBC1D31 FAM120A MYO1F GAS2 SLC29A1 IQCH PTPN13 POLR3F CHIC2 GCAT C10orf95 ZNF83 SRPK3 ZFAND5 SPINK2 FGF12 PRX RFX1 ITIH3 KAT7 DICER1
PRSS23 ATP6V0A2 RPP38 MMP1 BBIP1 SLC38A6 EIF4B SOD2 INHBE GRK6 IGFBP1 DTNA CACNA1I ZNF862 EGFR ALDH1A3 AKR7A3 NPY4R PDE4A AAK1 HAVCR1 CA14 SRC ZNF821 CYP3A43
DECR2 DNTTIP2 SLC38A7 NQO2 SNAPC3 AURKA IL16 HBB L1CAM ADRA1A

Down-regulated or lower (137):
AARSD1, ABR, ACAA2, ACAT2, ACTG1, ADAM17, ADCY2, ADM, ADRB2, AIPL1, AKAP13, ALDH7A1, ALPK1, ANXA7, APOC4, APOOL, ARID4B, ASGR2, ASPH, ATG3, ATG9A, ATP2B3, ATP2C2, ATP9A, B4GALT1,
BABAM2, BACE1, BBS10, BCLAF1, BIRC3, BLVRA, BMAL1, BMP3, BTF3P11, CACNB1, CADM4, CALCB, CAPG, CAPN10, CAPZB, CCDC15, CCKBR, CD3E, CDC14A, CDC40, CDK18, CERS4, CHAT, CHD7, CHRNG,
COLGALT2, COPS7B, COPS8, COPZ1, CPA2, CPOX, CRADD, CREB3L1, DBP, DDAH2, DDX19A, DDX27, DGCR6L, DHRS7, DLEC1, DNAJC6, DPT, DRD1, DYRK1B, ECPAS, EIF2S1, EIF3J, EIF3M, FBXO9, FDFT1,
FOXG1, FSTL3, GABRR2, GATA3, GCLC, GFAP, GNL3L, GTSE1, H2BC8, HGFAC, HLF, HLTF, HMBS, HNRNPA3, IKBKB, IKBKE, INO80B, ISL1, ITCH, KNG1, KRT10, KRT19P2, LAMA3, LAMB1, MAPKBP1,
MBNL2, MFSD1, MNAT1, MTCL1, MTHFD2, NPRL3, NRF1, NRIP3, NTRK2, NUP133, OGT, PDE4DIP, PLK1, PPP1R7, PTGDR, RARB, RASGRF1, RBM15B, RBM6, SLC25A13, SSBP2, ST7, TAF4, TBC1D1, THAP1,
TOP2A, TPD52L2, USP1, WDR83OS, ZNF783, ZNF787, ZNF79, ZNHIT2, ZNHIT3, ZNHIT6, ZSCAN12, ZYX
